Organism: Homo sapiens
Source: Enrichr library LINCS L1000 Chem Pert
Set type: genes differentially expressed after treatment with a drug or compound
Resource: https://clue.io/

Up-regulated or higher (69):
- ARPP19 (cAMP regulated phosphoprotein 19)
- BBX (BBX high mobility group box domain containing)
- BNIP3 (BCL2 interacting protein 3)
- DAG1 (dystroglycan 1)
- CLEC1B (C-type lectin domain family 1 member B)
- IL27RA (interleukin 27 receptor subunit alpha)
- FBXL12 (F-box and leucine rich repeat protein 12)
- COPS8 (COP9 signalosome subunit 8)
- ISOC1 (isochorismatase domain containing 1)
- TMEM97 (transmembrane protein 97)
- CORO1A (coronin 1A)
- ADRA1A (adrenoceptor alpha 1A)
- AHCYL2 (adenosylhomocysteinase like 2)
- NUDCD3 (NudC domain containing 3)
- CHRDL1 (chordin like 1)
- FGF8 (fibroblast growth factor 8)
- AKR1C3 (aldo-keto reductase family 1 member C3)
- ITIH3 (inter-alpha-trypsin inhibitor heavy chain 3)
- GYG2 (glycogenin 2)
- LAMA3 (laminin subunit alpha 3)
- DHRS12 (dehydrogenase/reductase 12)
- LEPR (leptin receptor)
- C2CD2L (C2CD2 like)
- TAF7L (TATA-box binding protein associated factor 7 like)
- CCND1 (cyclin D1)
- ITSN1 (intersectin 1)
- AP2S1 (adaptor related protein complex 2 subunit sigma 1)
- KIF18B (kinesin family member 18B)
- COL6A3 (collagen type VI alpha 3 chain)
- PLS1 (plastin 1)
- GNAI3 (G protein subunit alpha i3)
- CACNA1D (calcium voltage-gated channel subunit alpha1 D)
- CCKBR (cholecystokinin B receptor)
- APBB2 (amyloid beta precursor protein binding family B member 2)
- DNAH3 (dynein axonemal heavy chain 3)
- COPS7B (COP9 signalosome subunit 7B)
- GINS3 (GINS complex subunit 3)
- HDAC6 (histone deacetylase 6)
- APOC4 (apolipoprotein C4)
- MELK (maternal embryonic leucine zipper kinase)
- ASH1L (ASH1 like histone lysine methyltransferase)
- DNASE1L3 (deoxyribonuclease 1L3)
- GADD45A (growth arrest and DNA damage inducible alpha)
- LAP3 (leucine aminopeptidase 3)
- AQP4 (aquaporin 4)
- APOE (apolipoprotein E)
- CCDC144A (coiled-coil domain containing 144A)
- UBE2C (ubiquitin conjugating enzyme E2 C)
- HLA-DRA (major histocompatibility complex, class II, DR alpha)
- WASHC3 (WASH complex subunit 3)
- CCNA1 (cyclin A1)
- HSPH1 (heat shock protein family H (Hsp110) member 1)
- ASGR2 (asialoglycoprotein receptor 2)
- ATP6V1D (ATPase H+ transporting V1 subunit D)
- ALDOA (aldolase, fructose-bisphosphate A)
- MAP3K4 (mitogen-activated protein kinase kinase kinase 4)
- ZNF451 (zinc finger protein 451)
- CALD1 (caldesmon 1)
- ALDH9A1 (aldehyde dehydrogenase 9 family member A1)
- CA4 (carbonic anhydrase 4)
- ADD3 (adducin 3)
- PTK2B (protein tyrosine kinase 2 beta)
- PROS1 (protein S)
- SKIC2 (SKI2 subunit of superkiller complex)
- KAZN (kazrin, periplakin interacting protein)
- CYP51A1 (cytochrome P450 family 51 subfamily A member 1)
- LCN2 (lipocalin 2)
- HIC2 (HIC ZBTB transcriptional repressor 2)
- KIAA0319L (KIAA0319 like)

Down-regulated or lower (50):
- ADM (adrenomedullin)
- ADSL (adenylosuccinate lyase)
- AKAP13 (A-kinase anchoring protein 13)
- AKAP9 (A-kinase anchoring protein 9)
- AKR1C1 (aldo-keto reductase family 1 member C1)
- ALX3 (ALX homeobox 3)
- ARHGAP25 (Rho GTPase activating protein 25)
- ARID4B (AT-rich interaction domain 4B)
- ASGR1 (asialoglycoprotein receptor 1)
- ASMT (acetylserotonin O-methyltransferase)
- BECN1 (beclin 1)
- BHLHE40 (basic helix-loop-helix family member e40)
- CASP3 (caspase 3)
- CCL22 (C-C motif chemokine ligand 22)
- CDK5RAP3 (CDK5 regulatory subunit associated protein 3)
- CGA (glycoprotein hormones, alpha polypeptide)
- CROCC (ciliary rootlet coiled-coil, rootletin)
- CYP2A7P1 (cytochrome P450 family 2 subfamily A member 7 pseudogene 1)
- DAXX (death domain associated protein)
- DKK3 (dickkopf Wnt signaling pathway inhibitor 3)
- EHBP1 (EH domain binding protein 1)
- ELAVL1 (ELAV like RNA binding protein 1)
- GABRP (gamma-aminobutyric acid type A receptor subunit pi)
- GAPDH (glyceraldehyde-3-phosphate dehydrogenase)
- GNPAT (glyceronephosphate O-acyltransferase)
- GUF1 (GTP binding elongation factor GUF1)
- H2AC8 (H2A clustered histone 8)
- HLA-DMA (major histocompatibility complex, class II, DM alpha)
- LPGAT1 (lysophosphatidylglycerol acyltransferase 1)
- MAPKAPK2 (MAPK activated protein kinase 2)
- METRN (meteorin, glial cell differentiation regulator)
- MTMR2 (myotubularin related protein 2)
- NIPSNAP1 (nipsnap homolog 1)
- NPBWR2 (neuropeptides B and W receptor 2)
- NUS1P3 (NUS1 pseudogene 3)
- PCM1 (pericentriolar material 1)
- PMP22 (peripheral myelin protein 22)
- PPP1R16B (protein phosphatase 1 regulatory subunit 16B)
- PRR15L (proline rich 15 like)
- PTPRK (protein tyrosine phosphatase receptor type K)
- RECK (reversion inducing cysteine rich protein with kazal motifs)
- RFX5 (regulatory factor X5)
- RLBP1 (retinaldehyde binding protein 1)
- RRN3 (RNA polymerase I transcription factor RRN3)
- SH3BP5 (SH3 domain binding protein 5)
- SLF2 (SMC5/6 complex localization factor 2)
- TMCO1 (transmembrane and coiled-coil domains 1)
- VAV3 (vav guanine nucleotide exchange factor 3)
- ZNF232 (zinc finger protein 232)
- ZNF473 (zinc finger protein 473)

Gene set: CPC002 PC3 6H-vorinostat-10.0
